Organism: Homo sapiens
Source: Harmonizome dataset NIBR DRUG-seq U2OS MoA Box Gene Expression Profiles
Set type: drug perturbation
Association: gene-drug perturbation associations by differential expression of gene following drug perturbation
Measurement: gene expression by RNA-seq

Increased expression (418):
TIMP1, CDC20, PFN1, MT2A, RPL28, HMGA1, ADRM1, KRT18, PLEC, GAPDH, SLC3A2, TRAP1, RPS5, SDC4, GSTP1, RPLP2, PHLDA2, TOMM40, OAZ1, SNRPB, LSM7, ATP6V0B, TIMM13, RPS15, PDLIM4,
TAGLN, RPL37A, COX8A, EIF6, EXOSC4, PLAUR, UPP1, FAU, ZYX, EIF5AL1, BOP1, SEC61A1, MRPS34, SMAGP, VGF, MFSD2B, NAA10, RPS19BP1, DVL1, TAF10, LGALS1, RPS18, SELENOW, RPL18A, KRT17,
NOP16, UCK2, TGM2, YDJC, NOSIP, TBCB, MAP2K3, SLC25A6, RPL18, RHOF, SEMA7A, MTLN, RNF145, ITGA3, S100A6, EPHA2, LINC02762, CST3, RPL8, CSRP1, CLMB, ZNF593, C19orf33, LMNA, PSMB3,
EXTL3, PPP1R14B, DNLZ, SLC52A2, RACK1, COX6B1, UBTD1, PHF5A, HSD17B10, CIB1, ETV4, MZT2B, RHOG, PHC2, NTMT1, UBA52, ATOX1, FAAP20, MRPL4, PLOD3, NIBAN2, IMPDH2, RPL31, KIFC3, NDUFA13,
WDR74, KRTAP2-3, PIEZO1, CCNI, CAVIN1, SPNS1, ELOB, RHOC, PYCR1, ILK, PIMREG, S100A2, MT1E, RRP9, KLF16, PES1, GADD45GIP1, MRPL12, FXYD5, ARC, IPO4, HSPA8, GALE, ARFGAP1, TMEM147,
PPDPF, KISS1, MAPKAPK2, LSR, LRRC8A, SRMS, CCL3, TPM2, RANGAP1, RPS2, CSNK2B, RPP21, EFHD2, NDUFS7, HGS, YWHAB, MYDGF, ARPC4-TTLL3, RSL1D1, BCL2L12, PFDN2, EIF3G, PRRX2, S100A9, METTL26,
CCNB1, ROMO1, TMBIM6, FBXW5, SLC25A37, POLR2J, CORO7-PAM16, PRMT1, CTTN, DHX37, IMP4, CDC34, RPSA, TIMM17B, MZT2A, PSMB6, PLPP2, ATP5F1D, ITGB5, SCYL1, DDX56, PXDN, CIAO2B, SNRPD2, NOP2,
PRR11, PTGIR, MAP7D1, SNX8, MAPKAPK3, EIF3C, NME1, SSR3, IER3, TRABD, SSNA1, GDPD5, CENPB, FBL, SACK1G, NECTIN2, YIF1A, NDUFA3, TMEM171, EIF4EBP1, NELFB, GNG5, NHP2, THAP4, TRAF1,
NOC2L, AVPI1, CDC42EP1, COPE, AURKAIP1, ZNRD2, PPIB, GPR3, BUD23, SPHK1, NF2, TUBB4B, SMTN, RPL38, MAP1S, IMPDH1, LTBR, CTU1, IFITM3, B4GALT2, TANK, IRAK1, DRG2, TADA3, EDF1,
EXOSC5, NDUFA11, UBB, MANBAL, SGTA, NCLN, TUFM, GRINA, BLVRB, FKBP2, MPG, PHB2, PMPCA, RUVBL2, SNU13, CDK16, ERCC1, FOSB, NDUFAF3, CLPTM1, PEX14, KRT34, EMP3, TMEM109, DUSP7,
RBM38, SYNGR2, RNASEH2A, CD320, RPS9, MRPL41, KCNN4, TOP3B, PLK1, FIBP, SLC19A1, ARF1, S100A11, MRPS2, SSR4, RPL35A, LAMTOR1, RHOV, GRWD1, POLR2L, NUDC, URM1, GTF2F1, UBE2L3, PPM1F,
MRPL24, FSCN1, AP2S1, C11orf86, G0S2, MAP3K12, PPP1R35, CDH4, FOSL1, CUEDC1, ASL, UBALD2, ZMPSTE24, ATG101, TRPM2, C8orf82, ANKS3, MCAT, POLR3H, MLF2, CBX6, EEF1AKMT4, AGPAT2, TSPO, SH3GL1,
PPY, THBS1, SNAPC4, RRP1B, RPL41, ERGIC3, SH3BGRL3, DNMBP, CLN6, BAK1, ITM2C, GAS2L1, BCAR1, PRDX4, LAMB3, PLIN3, ECSIT, TMEM222, PDRG1, CLIC1, TRIB3, FASTKD4, CLTB, ERCC2, NPDC1,
INF2, PCNX3, HACL2, CANT1, POLR2F, PPP1R16A, MCRS1, MMP10, AUP1, CSF2, OXLD1, RHBDD3, CAPN15, MICALL1, RPS19, HMOX2, POLRMT, ELOF1, YBX1, MAGI1, FRMD4A, NXF1, ALPL, DRAP1, P4HB,
NDUFV1, FARSA, AXL, DCTPP1, ALG3, MBOAT7, DDX49, ASPSCR1, MEAK7, GDF15, SLC7A5, DDX41, MAFF, IFRD2, EHD1, TXNRD2, PGAM5, C8orf33, MRPL52, TRMT112, GUK1, FKBP4, CLPP, MDFI, CNN2,
NDUFB7, TMEM208, NR2F6, TRMU, SCO2, WDR55, PAX5, NANS, NFKBIB, LRWD1, MRPL13, TBL3, NLE1, PRPF31, CD151, MED15, HYAL2, DDOST, CARM1, RPUSD1, JSRP1, KEAP1, LY6E, HAGHL, AXIN1,
SLC39A3, QSOX1, GPATCH4, PCSK7, KDM6B, SLCO4A1, AAK1, TRIM27, DDX39A, M6PR, CTU2, NEDD4L, RBM14-RBM4, MRPL36, VPS37B, PPP1R15A, VPS51, FAM151B

Decreased expression (606):
TPM1, TMSB4X, SMIM29, CLPTM1L, EDN2, DHRS2, HSPA1A, MAGED1, PCLAF, TPT1, JPT1, CALM2, LRRC37B, EEF1A1, GNAS, NFKBIA, TARDBP, STMN1, CPA4, CXCL14, TRIR, SLC38A2, NREP, PLCXD1, APOBEC3B,
FSTL1, TYMS, ARL6IP1, AMZ2, MTHFD2, NXN, CREB3L4, RRM2, RPS20, PTS, TOP2A, FEN1, SPG21, LOXL4, BAG2, PPIC, NAP1L1, ACKR3, MSMO1, SKA2, SPARC, USP21, JUND, UBE2E1, PCLO,
HNRNPA2B1, KIF3C, KTN1, WTAP, ANXA5, FAM111A, HINT3, RPS23, ELAVL1, ZKSCAN2, ARLN, RPL23, XPO1, RPL4, RHOBTB3, RPL9, BEX3, RBM5, SLTM, TMED10, CSDC2, MAP1B, SALL2, RNF187, PINK1,
PHLDB2, TCF19, NIPSNAP2, GOLGA4, NDUFAF8, CSTF1, CTNNA1, GABARAP, RPS4X, ERBIN, BMP4, MAB21L4, RAN, CDC6, GADD45B, SND1, OSBPL10, GGH, PXMP2, RPS8, SEPTIN2, MAGED4B, PDIA6, TAF7, DDB2,
IMMT, ERH, KHDRBS1, WNT11, MPC2, TSPAN6, ITGAE, CYCS, CDKN3, TUBA1C, IDI1, EIF4G2, HDAC5, MUSK, LDHB, RPL27A, ERCC8, RBM3, BEST1, PKIB, DUT, CXXC5, HNRNPD, AHNAK2, PDLIM1,
ZXDB, MAPK1, RPL34, MRAS, PRAME, HNRNPDL, KPNA2, CIRBP, CCNG1, DDX17, RPL5, EIF4A2, SLC25A5, PEPD, SCD, MCM3, ATP6V1E1, TEAD2, RPL12, DPYSL2, HMGB1, RNF34, EIF3F, EVL, COMMD3,
CKS1B, QSER1, GSTM4, ARID1A, BOD1, SMAD7, NBPF1, CDC42BPA, PITPNB, ADI1, IER5, MAGEA12, OXCT1, ST13, RPL7, IWS1, GNAZ, MTUS1, C1orf198, CFL2, RIMS3, SERTAD4, ZCRB1, TMEM50B, SAV1,
MAP3K7CL, EID1, TMEM37, PPA1, ARFGAP3, ALDH9A1, AKR7A2, SARAF, CALM1, PRKRA, SFT2D3, PGK1, RPS12, SERPINB6, RPL3, ACSL3, LMCD1, RHOBTB1, FHL2, NBEAL1, CTSL, MRPL33, LSM14B, PDF, SRSF3,
CLSTN3, CLSPN, TCEAL2, HUWE1, RPS27A, ADD3, ACAA2, MCAM, ZWINT, CPOX, ANO2, MPC1, MELK, RHOB, LAMTOR5, MAGEF1, ADNP, MED14, TMEM126B, ANP32B, PEBP1, KMT2E, NIN, VPS4B, UBE2C,
NADK2, MRFAP1, TOMM7, EPB41L3, ZNF268, NPC2, CCDC47, HINT1, COX14, GINS2, MYCBP2, SYT17, VMP1, CCDC71, TRIM37, CYB5A, TM2D3, TAF9, USP39, C9orf40, PEX11B, PRDX3, WBP11, CITED2, IDH1,
PGAM4, AZIN2, HERC2, OSBPL9, MAP1LC3B, PCYOX1, MAGEA1, DCTN6, HEBP1, CCNL2, C1QTNF2, WLS, SNX12, ANXA10, MYL6, PFN2, CDK1, YIPF5, ALOX5, RNASEH2B, EXOC5, MCMBP, SEC23B, RXYLT1, KRT10,
ZNF691, GPC4, PLCE1, FUCA2, ASIC1, HAPLN1, ABHD4, TMEM45A, CUL4B, ID1, UBE2V2, BNIP2, SRP14, IL13RA1, KANK1, MXD3, P4HA2, PGM1, NXT1, BEX2, CREB1, CNBD2, TRIM32, VPS35, NDUFS2,
VPS41, ALPP, PLK2, DDX50, RAB11FIP4, TMEM107, IFT52, MTPN, ZNF251, HSD17B4, YY1, RPL26, SOX4, SDC2, KIF4A, MCCC2, USP47, TTC3, PSMD12, NEFL, FBXO21, CHD1L, CAV1, EPDR1, WNT6,
PGRMC1, B2M, BECN1, SMAP1, RCCD1, KLHDC2, SNAP29, ANXA7, UBQLN2, EPB41, RIMKLB, IGFBP5, BNIP3L, LOXL2, OSTC, RBPJ, PRPF38A, TGFB2, WBP1L, CGGBP1, KLHL12, CDKN1C, VTI1B, CIAO2A, VRK2,
NUP160, LIMS1, CRTAP, IDH2, POLR1A, CDCA3, NOTCH3, ERG28, N4BP1, RECK, SUMO2, HERPUD1, RNF11, C12orf75, PSAT1, ZNF395, TP53INP2, NIPA1, SLBP, VAMP2, GDE1, RPN1, ATP5PF, E2F6, KIF13A,
NUAK1, ARSI, SRP9, ZSCAN2, NACA, STARD8, APMAP, TUSC1, NDN, MBTPS1, EIF4B, STIL, KNOP1, CMTM3, FIS1, TFG, EDIL3, NCBP2AS2, CEP76, HACD3, ARL8A, COX7A2, SRSF9, PKN2, TNNT2,
SH3BP5, MORF4L1, COMMD6, SLAIN2, RSL24D1, CFH, ARPP19, TOMM20, SRSF2, CDK4, HNRNPA3, DNAJC1, TAF13, PCMT1, STK39, UCP2, AKIP1, CKAP5, METAP1, TNS3, HPS6, SUN3, AP1M2, KRT80, SGCE,
S100A10, SUMO1, YWHAQ, PCBP1, CMAS, RPL21, GTF2A2, PCNP, MAPK9, SENP2, PPM1D, RPS13, CDC50A, NSF, C5orf24, CDC42EP3, FBXO2, HNRNPM, CCDC50, CBX3, ENO2, FKBP3, INTS10, TERF2IP, PNMA1,
PFKFB4, NUDT15, EIF1B, XPOT, MAGEA3, RPS15A, NCOR1, MSL3, UBAP2, RPS6, UHRF2, CERS6, SMIM10L1, MED28, ITGB1, CHAF1B, LMNB2, BICDL1, NAB1, DNAJB1, TGIF1, ARPC1A, LPIN1, ENAH, NCKAP1,
TPM3, GINM1, CA13, RPL39L, CENPI, EIF3L, CDK2AP1, GLI2, WNK1, CEBPG, TSPAN3, IMPA2, HSPA5, ARPIN-AP3S2, SMAD2, ATP5IF1, DSN1, UFSP2, FKBP1A, KIAA1671, MYO5B, CETN2, TRIAP1, TRIP12, POMZP3,
C19orf81, PLCD1, SKIL, PHGDH, PRRC1, FAM120B, RSAD1, EFR3A, UBE2I, PHF20L1, USP6NL, SLC25A3, RAB31, DCTN3, TOP2B, TMEM263, CNOT1, RHOA, SEC11A, VPS72, GHITM, ZBED5, ZNF410, NPM1, HOXB7,
IFT57, LITAF, MLLT11, RPE, BROX, GLI3, BRD7, TUBA1A, LMBR1, CANX, MPLKIP, TAF1D, MAGEA11, PPP4R2, ADGRG1, IFIT5, LRRN1, FARP1, TRIM5, ICE1, JTB, ANXA2, MFAP1, TSC22D1, PTMA,
DAND5, ARHGEF10L, WFS1, PRKCSH, RPL17-C18orf32, TCF12, UHMK1, KLHL17, TMEM230, RING1, PIK3R1, UBAC1, SRSF4, PDXDC1, GMNN, GNPDA1, CLTC, EPM2AIP1, TMEM98, SDC3, PPP1CC, NUDT16L1, TUT4, TPGS2, INSIG1,
COX7C, PRTFDC1, FTH1, PAPSS1, DEPDC1B, CDKN2D, GINS4, FEM1B, ERGIC2, RPL11, PDIA3, MCM6, LPCAT3, PSMD10, LARS2, SLC61A1, ZC3H14, TENM3, HMGB2, HNRNPA1, ZBED11, DAB2, RGPD8, NCOA3, PURB,
EID2B, HBP1, SERINC1, PLAC8, SSRP1, EIF4EBP2

Set: BA-69-TQ80_1uM
Dose=1uM, Aeg-3482, Apoptosis Inhibitors;Heat Shock Protein 70 (hsp70) Inducers;Stress-Activated Protein (SAP/Jun) Kinase Inhibitors targeting HSPA1A (Novartis, 698112)
Link: https://pubchem.ncbi.nlm.nih.gov/compound/698112
